Gene list: CRCGN011_HEPG2_24H:I16
Species: Homo sapiens
Database: Harmonizome dataset Carcinogenome Chemical Perturbation Carcinogenicity Signatures
Description: 4,8-dihydroxy-2-quinolinecarboxylic acid 2.55 um perturbation at 24 h in HEPG2 (Carcinogenome)
Set type: small molecule perturbation
Association: gene-small molecule perturbation associations by differential expression of gene following small molecule perturbation
Measurement: gene expression by L1000 assay

Increased expression (36):
UBQLN2, INPP4B, GPATCH8, CXCL2, P4HTM, TLR4, NUDT9, STK10, PPARG, CCDC85B, RRS1, IDE, EPHB2, MEST, FAIM, KLHL9, CHN1, DFFA, SSBP2, RAI14, USP7, JADE2, HIKESHI, SRC, ID1,
EXOSC8, TBXA2R, TSEN2, DYNLT3, CASP1, KANK1, SH3GL2, KCNJ12, FANCF, PPP1R17, ANKS1A

Decreased expression (25):
- KDM3A (lysine demethylase 3A)
- FBXL12 (F-box and leucine rich repeat protein 12)
- PCNA (proliferating cell nuclear antigen)
- LDHD (lactate dehydrogenase D)
- IARS2 (isoleucyl-tRNA synthetase 2, mitochondrial)
- ANKRD10 (ankyrin repeat domain 10)
- FGFR4 (fibroblast growth factor receptor 4)
- MRPS2 (mitochondrial ribosomal protein S2)
- ARID5B (AT-rich interaction domain 5B)
- GNAS (GNAS complex locus)
- UBE3C (ubiquitin protein ligase E3C)
- CCNB2 (cyclin B2)
- RNF167 (ring finger protein 167)
- PROS1 (protein S)
- OXA1L (OXA1L mitochondrial inner membrane insertase)
- HEATR1 (HEAT repeat containing 1)
- DHRS7 (dehydrogenase/reductase 7)
- NUDCD3 (NudC domain containing 3)
- NRIP1 (nuclear receptor interacting protein 1)
- CAB39 (calcium binding protein 39)
- EDEM1 (ER degradation enhancing alpha-mannosidase like protein 1)
- ROM1 (retinal outer segment membrane protein 1)
- BLMH (bleomycin hydrolase)
- HLA-DMA (major histocompatibility complex, class II, DM alpha)
- CDK6 (cyclin dependent kinase 6)
